Desoxycortone
Homo sapiens, Enrichr library LINCS L1000 Chem Pert Consensus Sigs

Set type: genes differentially expressed after treatment with a drug or compound
Resource: https://maayanlab.cloud/sigcom-lincs/#/Download

Up-regulated or higher (248):
ABCA3 ABCC5 ACAT1 ADA ADK AGPAT5 AHCY AKAP12 ALDH1A1 ALDH5A1 ALOX5 ALS2CL AMDHD2 ANKS1A ANPEP ANXA2 ANXA3 ANXA4 ATP11B ATP6V0D1 B4GALT5 BAD BCHE BID BMP2
BSG BTK BZW2 C3 C5AR1 CAPN1 CAPN2 CCNG1 CD320 CERS2 CHPT1 CIAO3 CLIC4 CLIC5 CLTB COG5 COQ8A CORO1A CPVL CRNKL1 CRNN CRYAB CSF3R CSGALNACT1 CTSC
CXADR CYP3A5 CYP3A7 DDX21 DEFB1 DIRAS3 DKK1 DPY19L4 DUSP1 DYNC1LI2 EFEMP1 EIF3G ELANE ELF3 ENPEP EPHA2 EPHA3 ERAP2 ESD EZR FABP1 FABP6 FBXL12 FERMT1 FGFR4
FHL1 FKBP5 FNDC3B FXYD2 FZD6 GAB2 GABPB1 GAPDH GATA6 GATM GC GLUL GPI GPM6A GPRC5A GPX3 GRB7 GTF3A GUCY1A1 GYPC HBB HGF HIGD1A HIRA HMGA2
HSPD1 HTR3A ID1 ID3 IFITM3 IL33R IL6R IMPDH2 ITPR2 JADE2 JPT1 JPT2 KBTBD11 KCNJ15 KCNJ16 KHDRBS3 KLF2 KRAS KRT13 KRT18 KRT19 KRT20 KRT23 KRT6A KRT7
KRT81 LIG1 LMO4 LPL LYPLA1 MBOAT7 MDH2 MERTK MGAM MNDA MRPL15 MRPL42 MRPS30 MSLN MXI1 N4BP2L2 NAT2 NBEAL2 NCAM1 NCF4 NEBL NFATC3 NFIB NFKBIA NOP16
NPL NR1H4 P2RY14 PABPC4 PAK2 PCOLCE2 PFKL PI3 PIAS1 PIK3C2B PKIG PLCB1 PLCG2 PLEKHF2 PLN PODXL PPP1R14B PPP1R3C PPP2R3C PRMT1 PRR15L PRR4 PSMB8 PSMF1 PSPC1
PTDSS1 PTGER2 PTPRK QDPR RAB4A REG1A RETREG1 RFC5 RGS5 RHCG RNASE1 RNASET2 RPS6KA1 RPS6KA4 RRAGD RRS1 S100A10 S100A8 S100A9 SCGB1A1 SDC2 SESN1 SGK1 SLC16A1 SLC19A1
SLC1A1 SLC25A15 SLC25A5 SLC26A2 SLC38A1 SLC39A14 SLC3A1 SLC5A6 SLC75A1 SMIM8 SMYD2 SORL1 SOSTDC1 SPARCL1 SPINK1 SRPK1 SST STK10 SULT1B1 SULT1C2 SUV39H1 TAF1D TAGLN2 TCF21 TCIM
TCP1 TCTN1 TFRC THAP11 TLR4 TMEM100 TPD52 TSC22D3 TSPAN12 TSPAN4 TXNDC9 U2AF1 UBE2S UGT2B28 UQCRB VDAC2 VPS35 WDR12 WWC1 YBX3 YTHDF1 ZNF148 ZNF91

Down-regulated or lower (240):
ABCA1, ABCC3, ABHD6, ADCY1, ADIPOQ, ADM, ADORA2B, AGR2, AKR1C1, AKR1C2, ALDH1A2, ALDH3A2, ANKRD10, APOD, ARFGAP3, ARHGAP22, ARHGAP32, ARMCX3, ATG9A, ATP1A2, AUTS2, AZGP1, B4GALT4, BASP1, BEX1,
BEX4, BIRC2, BRINP1, BST2, CAPN3, CASP3, CCDC88A, CCDC90B, CCDC92, CCNG2, CCR7, CD1A, CD1E, CD38, CD8A, CD99, CDC42EP3, CDH3, CDKN1A, CEMIP, CES1, CHST2, COCH, COG7, COL11A1,
COL15A1, COL4A5, COL6A3, COL7A1, COLEC12, COMP, COPS7A, CPM, CRABP2, CREB3, CRYBG1, CTSK, CTSS, CTSZ, CX3CR1, CXCL10, CXCL11, CYB561, CYP1B1, CYP27B1, DACT1, DKK3, DNAJB2, DUSP14, DUSP5,
EGR2, ENPP4, ERBB4, ESR1, FAP, FBXO11, FEZ1, FKBP9, FPGS, FSCN1, FZD2, G0S2, G6PD, GALNT12, GAS1, GCLC, GDF15, GOLGB1, GPATCH8, HERPUD1, HK2, HOXB13, HOXB2, HOXB6, HOXB7,
HPGD, IDO1, IFI44, IFI44L, IFI6, IL21R, IL2RB, IL7R, IPO13, IRF4, IRS1, ITM2A, JUND, KIF1A, KLK2, KLK3, KYNU, LAMP5, LEF1, LGALS2, LIMA1, LPAR1, LRIG1, LRP1, LRRC15,
LTBP1, MAGED2, MAP2K6, MAPT, MB, MDK, MELK, METRN, MFAP2, MFGE8, MGLL, MKNK1, MMP11, MMP12, MOXD1, MPC2, MPPED2, MSX1, MYL5, MYO6, MYOF, NBR1, NEFH, NEK9, NEO1,
NID2, NKX3-1, NPY, NR2F1, NR4A2, NRIP3, NRN1, NUCB2, NUDCD3, OAS2, OLFM1, PCGF2, PEG10, PEG3, PFKFB3, PHLDA2, PJA1, PKM, PLAAT4, PLAU, PLEKHM1, PLEKHO1, PLIN1, PRDX2, PRKAR1A,
PRKAR2B, PSTPIP2, PTGS2, RBP1, RDH11, RETREG2, RGS10, RGS2, RNF19B, RSAD2, RTN1, RTN2, SCGB2A1, SELENOW, SERPINB2, SFRP4, SIDT2, SIRT3, SLC2A10, SLC2A6, SLC35E3, SLC38A10, SLC39A6, SLC47A1, SLC7A11,
SPATA20, SPINK2, SPINT2, SPP1, SPRED2, SPRY2, SSBP2, SSH1, ST3GAL5, STARD5, STC2, STEAP1, STX1A, SYT11, TACSTD2, TBC1D9, TGFBI, THBS2, TMEM158, TNC, TPBG, TPD52L2, TPM2, TRAF1, TRIB2,
TRIM16, TUBA4A, TUBB2A, TVP23B, TYMP, UROD, VAMP1, VASH1, VDR, VOPP1, WASL, WNT5A, XAF1, XPO7, ZNF532
